PRKCZ knockdown 96h A375
Homo sapiens, Enrichr library L1000 Kinase and GPCR Perturbations

Set type: genes differentially expressed after knockdown, knockout, mutation or overexpression of the named gene
Resource: https://clue.io/

Up-regulated or higher (300):
MC3R, KCNA4, RGS14, LOC100130741, ICAM3, ERC2-IT1, NR2E3, OR7C1, RAPGEF3, OR7A10, RPL32, C2CD2, ATXN3, MKRN3, KRT85, RPL34, POU2F1, ZNF205-AS1, KLF17P1, ZNF771, RPL9, ZNF350, TRPA1, DTNB, GPR75,
CRX, MECP2, TAS2R7, ZBTB7C, TCL6, AP4E1, ASIP, ZMIZ2, FEZF2, PPP4R4, PAPPA2, RSAD2, PDE12, FUT5, EPHA5, STOML1, EXT1, KCNQ2, TRAPPC9, KLHL35, SCARF1, CNGA3, MBL1P, BRSK2, SQOR,
SEMA4G, KCNH6, ZNF587, MLLT1, IDH3G, PTER, CEACAM3, BCL2L13, SMIM2, LSM7, ZNF460, CLCN4, RIOX2, CEP164, HOXD9, TRIM15, DHODH, BTN2A3P, GOLGA8G, MYF5, GEMIN8, H4C7, AAK1, NOCT, LOC100130354,
GON4L, MAX, MAPK11, DMWD, GPX5, PLA2R1, CHRM2, CHRNE, TACR1, BTRC, IL5RA, MEGF8, GCKR, GCNT4, AFDN, RIMS2, HSP90AA1, AHSA1, EPCIP, TAS2R13, FGD1, MEAK7, ZNF3, VPS53, CXXC4,
RUNX1, KCND3, LPAR3, FUT3, NFKB2, LCN1, MTMR8, AKAP11, KCNH1, INHBA, B4GALT3, NHERF4, OR2J2, EFR3B, SPTBN5, MZF1, TTLL5, CPSF1, PSEN1, DOCK6, GPRC5D, BRD7P3, KIAA1654, ZNF343, RPS6KA5,
PVT1, SPATA6L, SLC24A1, TTC22, GATA3, DNAH2, PLA2G4C, TP53I11, PDE1C, CFAP44, KRT12, ZNF556, SPAM1, MYCNOS, SLC14A2, NAT9, CD79B, TRAF3, MED13L, IFNA16, IFNA14, NUDT7, ZBTB32, ANKS1B, CTAGE11P,
STXBP5L, COL15A1, MAGIX, HTR4, CEP41, TPT1, LOC647070, SARDH, ABCC9, DDR1-DT, DGCR5, TDRD12, ILRUN, ATOSB, THPO, HEXB, SLC9A1, MTIF2, KRT33B, EFNA2, OR10H3, MED9, MAML3, IDUA, RPL39,
HDAC6, TTLL3, EBLN2, DENND6B, MRPL41, HNF4G, PXN, B3GALT5, FCRL2, GNAT3, FLJ11292, NAT8B, PACC1, AP5Z1, ZNF287, NOL10, CLDN14, TAF6L, GRIN2B, PUM3, PRND, ZFYVE26, SERTAD2, WIZ, ITGA2,
ZFPL1, ACTG1, MYH15, GPR68, MFAP3L, UPK2, IL36R, SLC22A13, NUFIP1, KIF25-AS1, CEP83, SMAP1, RAD23A, ALX3, MC1R, MYC, SLC68A1, BBC3, EIF4A3, DRG2, SLC19A4P, LOC100170939, CACNA2D1, ATXN2, RPS23,
H2BC13, DLEC1, BTN2A2, PRO2964, KIR2DL1, SUPT7L, KIR3DS1, KXD1, RPS6KA6, LIPE, TAAR2, PAX1, RPL13, TTPA, DDX49, LARGE1, MAPK4, BAIAP3, GPR88, CD22, TAS2R14, PCDHGA11, SPHK2, HR, SLC25A23,
MSH4, SIM2, RAP1GAP, CHRM4, REX1BD, PRKX, ORC3, MAMLD1, HRH4, TREH, HNF4A, DCX, FAM169A, SLC4A5, FFAR3, WRNIP1, TBC1D30, FBXW4P1, RAVER2, NPFF, IFNA21, HCFC1, PMS2P4, BAG6, LOC100093698,
HOXB8, ADAM5, GPATCH4, PLXNA3, MAP1LC3B, MRPS28, TMEM94, EPM2A, OTOR, AGAP1, LAT2, NPAP1, CFAP410, AIRE, NRDE2, LAGE3, ARFRP1, RBPJL, SPIN2A, C5AR2, MARCHF3, ETS1, TAL1, ABL1, CD1C

Down-regulated or lower (300):
ABRAXAS2, ACAT1, ACOT9, ACSM1, ADAM10, ADAM17, ADAM8, ADCY10, ADPGK, ADRA2C, AKAP6, ALG12, ANKZF1, ANXA7, APOE, AQP2, ARHGDIG, ARL4D, ARMCX5, ASAP3, ASH2L, ATAD5, ATF2, ATF7, BAZ2A,
BCAS2, BRCC3, BRWD1, BUB1, C11orf58, C1orf174, C3, CACNA1B, CACNA1S, CAMK2G, CASP8AP2, CBX8, CCDC106, CCDC28B, CCL23, CCND3, CDC20, CDC25C, CDK13, CDK2, CEMP1, CENPO, CENPS, CFHR2, CGRRF1,
CHAF1A, CHAF1B, CNGB3, CNTLN, COA1, COG4, COL4A3, CPNE6, CR1, CREBZF, CRYGC, CST8, CUL5, CXCR5, CYCS, CYP20A1, CYP4A11, DAG1, DLK2, DNA2, DNAJC9, DNM1, DOLPP1, DPH2, DRG1,
DSN1, DUSP26, DVL1, DYNC1LI1, ELP1, EMP2, ENSA, ENTPD7, ERP44, EXTL3, F10, FAM114A2, FAM193B, FAM66D, FANCG, FGB, FGF6, FKBP1B, FOXJ2, FZR1, GABPB1, GABRG3, GAS2L1, GCGR, GEMIN2,
GGA2, GINS2, GLCE, GLE1, GNAS, GNPAT, GOT1, GPN3, GSTT4, GTSE1, HDAC3, HECA, HIF1A, HIVEP1, HMGXB4, HMHB1, HNF1B, HSDL2, HTR7, ICMT, IFNA10, IFT56, IPO7, KCNQ4, KIF15,
KIF18A, KIF1A, KIF24, KIR3DX1, KLF4, KLF8, KMT5B, KYAT1, L1CAM, LARP6, LBR, LHX5, LINC00328, LRRC20, LY6G5C, LY75, LYRM9, MAGEC2, MAP1LC3C, MAP7D3, MAPKAP1, MBNL1, MGST2, MID1IP1, MLL4,
MSMO1, MTNAP1, NCAPH2, NCKIPSD, NCOA3, NDC1, NDUFA2, NDUFA9, NDUFB3, NECTIN1, NEIL3, NEK2, NELFB, NIPSNAP1, NOC2L, NPPB, NPTN, NR2F6, NRF1, NSL1, NTN3, NUP160, NUP188, NUP205, NUP50,
NUP88, OCRL, OR10C1, PAFAH1B2, PAK2, PANX1, PAX9, PCNA, PDHB, PDS5A, PGK1, PGRMC1, PHTF1, PIAS1, PIGC, PIGO, PIK3C2A, PIM1, PKM, PLK4, POLH, POLR2C, PPIE, PPP2R1B, PPP2R5A,
PPP3CB, PRB1, PRDM5, PRIM1, PRKAA2, PROS1, PRSS2, PSMD5, PTPRJ, QTRT2, RAB14, RAB26, RABL6, RAD51, RBMXL2, RFK, RFTN1, RGS3, RHBG, RIC8A, ROS1, RPL22, RPL41, RPS14, RPS18,
RPS2, RRM1, RUSF1, RXFP3, SAGE1, SCAND2P, SDAD1, SDC1, SDF4, SEC23A, SELENOF, SEM1, SEPHS1, SIRPB1, SLC22A14, SLC30A5, SLC35A1, SLC38A1, SLC5A5, SMAGP, SMC2, SMIM8, SNAPC3, SNRK, SNX6,
SNX7, SOCS1, SPC25, SPIN1, SPTLC1, SRSF11, STAT4, STK11, STMN3, STUB1, STX2, SUZ12, TAF4, TBCB, TBX2, THAP11, TMED5, TMEM109, TMEM14A, TMEM209, TMEM80, TMPO, TNFRSF1A, TOP3A, TP53BP2,
TPMT, TRAF6, TRAV8-3, TRBV10-2, TRMO, TSPYL2, TTC1, TTC12, TUBA4A, TUBA4B, TUBD1, TYRO3, UBA3, UCP3, USF2, USP16, USP39, VIPR2, VPS13A, XRCC6, ZBTB7A, ZDHHC3, ZMYND11, ZNF428, ZNF480
